# XRK3F2_A-427

Organism: Homo sapiens
Source: Harmonizome dataset Tahoe Therapeutics Tahoe 100M Perturbation Atlas
Set type: drug perturbation
Association: gene-drug perturbation associations by differential expression of gene following drug perturbation
Measurement: gene expression by RNA-seq

XRK3F2 perturbation in A-427 cell line (Tahoe Therapeutics)

Increased expression (100):
SEMA3A, NLGN1, AREG, TMSB10, VIM, PDE4D, CNRIP1, TENM3, SEMA3C, SLC38A2, ERBB4, EIF1, ZBTB20, FTL, HSPB1, ANKS1B, ROBO2, CELF2, HDAC9, CRISPLD1, MED13L, RPL31, NRXN3, RPS23, EPHA5,
DPYD, SLC2A3, CLPTM1L, PCDH7, LPP, EXOC6B, ANKRD12, RIMS2, PCDH9, MPG, PHLDA1, MGAT4C, ARID1B, RPS19, RPL19, CDK6, HNRNPH1, RPL36, PRR16, NFIB, RPS13, TBL1XR1, AHR, EPHA6, JMJD1C,
CPOX, RPS29, PCBP2, CCSER1, BCAS3, WWOX, ATP11A, NABP1, LRBA, NEBL, TMCC1, PDGFC, NEGR1, USP9X, IMMP2L, RPL7, EDN1, GJA1, CARD16, RPL9, HIVEP2, NCOA1, MAML3, EXOC4, HMGA2,
ALDH1A1, RNF213, TFPI, CSGALNACT1, LOC102724023, ZSWIM6, CEP112, DNAH14, AKT3, PRDX1, DLC1, RPL28, RPL32, CCND1, RPS10, NR4A2, SLC25A3, NFE2L2, RCC1, NEK7, CALM1, HERC4, ARB2A, GABARAPL1, RAD51B

Decreased expression (100):
HSP90AB1, SERPINB2, HSP90B1, TOP2A, HSPA5, ASPH, PTMA, ERO1A, STARD4, GAPDH, AKAP12, NPM1, TMEM123, ACTR2, H1-0, ANXA1, TUBA1B, MKI67, CSNK1A1, HSPA9, CANX, YBX1, TPM3, TM4SF1, CENPF,
HMGA1, PTGES3, MYL12B, ENO1, KIF5B, HSP90AA1, EGR1, ITGB1, CLDN1, HSPD1, BIRC3, PDIA6, CLTC, SMC4, MAP1B, HMGB1, CALM2, XPO1, BIRC6, RPS2, TPM4, HNRNPA2B1, TAS2R14, EHBP1, NCAPD2,
LRPPRC, AFF4, TAX1BP1, ERRFI1, SPATS2, ZNF804A, MDM2, PRKDC, SLC38A1, RAB7A, SRGAP1, VDAC1, ROCK1, WDR45B, DHX36, USP34, P4HA1, P4HB, YWHAZ, ARL6IP1, KPNB1, ACTG1, TPX2, RPS27A, HNRNPU,
MACF1, RPLP1, MTAP, PFN1, IFIH1, NHSL1, HDGF, EPRS1, GNL3, CCT5, EIF4G1, RSL1D1, NAV3, EIF3A, SRP72, CCT6A, RAI14, MAP1LC3B, PIK3C2A, CSDE1, PA2G4, LOC112694756, PRR11, ASH1L, CCT8
